Organism: Homo sapiens
Source: Harmonizome dataset Carcinogenome Chemical Perturbation Carcinogenicity Signatures
Set type: small molecule perturbation
Association: gene-small molecule perturbation associations by differential expression of gene following small molecule perturbation
Measurement: gene expression by L1000 assay

Increased expression (37):
MTHFD2 TSEN2 PPP1R13B EDEM1 PEX11A TRIB3 PHGDH ASNS GARS1 PSAT1 AARS1 GLRX GFPT1 CHAC1 TIAM1 FHL2 STX1A SLC1A4 ARID5B PYCR1 PCK2 UPP1 CHIC2 TARS1 SERPINE1
YARS1 SHMT2 EGR1 MARS1 CALCOCO2 SLC3A2 ARHGEF2 SARS1 LMAN1 FIP1L1 TIMM17B ZNF706

Decreased expression (34):
- MSMO1 (methylsterol monooxygenase 1)
- ITFG1 (integrin alpha FG-GAP repeat containing 1)
- FASTKD5 (FASTK mitochondrial RNA regulator 5)
- DHRS7 (dehydrogenase/reductase 7)
- STK10 (serine/threonine kinase 10)
- PMM2 (phosphomannomutase 2)
- PPIC (peptidylprolyl isomerase C)
- ADRB2 (adrenoceptor beta 2)
- EIF5 (eukaryotic translation initiation factor 5)
- PRR15L (proline rich 15 like)
- RXYLT1 (ribitol xylosyltransferase 1)
- CREG1 (cellular repressor of E1A stimulated genes 1)
- BAG1 (BAG cochaperone 1)
- XPNPEP1 (X-prolyl aminopeptidase 1)
- STMN1 (stathmin 1)
- MYOG (myogenin)
- HOXA5 (homeobox A5)
- ALDOC (aldolase, fructose-bisphosphate C)
- OAZ2 (ornithine decarboxylase antizyme 2)
- QTMAN (queuosine-tRNA mannosyltransferase)
- CD81 (CD81 molecule)
- MVD (mevalonate diphosphate decarboxylase)
- TRNAU1AP (tRNA selenocysteine 1 associated protein 1)
- CLN3 (CLN3 lysosomal/endosomal transmembrane protein, battenin)
- CTSO (cathepsin O)
- ZNF263 (zinc finger protein 263)
- RALGDS (ral guanine nucleotide dissociation stimulator)
- ATP12A (ATPase H+/K+ transporting non-gastric alpha2 subunit)
- BPHL (biphenyl hydrolase like)
- PLK2 (polo like kinase 2)
- CTDSP1 (CTD small phosphatase 1)
- IL17B (interleukin 17B)
- BAD (BCL2 associated agonist of cell death)
- DNAJB1 (DnaJ heat shock protein family (Hsp40) member B1)

Gene set: CRCGN017_MCF10A.WT.HP_24H:C10
lg100268 10.0 um perturbation at 24 h in MCF10A.WT.HP (Carcinogenome)
